Organism: Homo sapiens
Source: CM4AI KOLF21J CRISPRi Gene Perturbation Atlas, Harmonizome

Up-regulated genes (220):
ABCD2, ACSBG1, ADAM17, ADGRF5, AGBL2, AGPAT5, AHSG, AKT2, ALX1, ANAPC4, APBB1IP, APOBEC1, APOBEC3C, APOL1, ASPDH, ATP13A5, B3GNT7, BMX, C11orf16, C13orf46, C19orf84, C1QL4, C1QTNF9B, C5AR2, CALHM5,
CCDC27, CCN3, CCNB2, CD300A, CEACAM20, CERKL, CFAP107, CFAP126, CPHXL, CRYBA1, CSF1R, CSH2, CYBB, CYSLTR1, DDX43, DGKB, DIRAS2, DLK2, DMBX1, DNAAF1, DNM2, DRD1, EIF3CL, ELANE, EPHA4,
ERVV-1, ESAM, EVPL, EXOC1L, FAM240C, FAM9B, FETUB, FLVCR1, FMOD, FOXE3, FOXG1, FOXP3, GAL3ST2, GBA3, GBP2, GC, GNA12, GOLGA7B, GPR12, GSC, GSTT4, H4C5, HBA1, HECTD2, HLA-DRB5,
HMX3, HOPX, HYAL4, IFNK, IGHMBP2, IL15RA, IL40, INHBB, IQGAP3, IRX4, ISL2, KBTBD6, KCNJ9, KHDC3L, KIF19, KRT222, KRTAP13-4, KRTCAP3, LHX9, LILRA6, LILRB3, LIN52, LIN7C, LOC114841035, LRG1,
LRRC25, LTK, LY6L, MAGEC3, MBOAT4, MED17, MELK, METAP1D, MISP, MKX, MLN, MOS, MOV10L1, MROH2B, MST1, MTNR1B, MUC22, MYEOV, MYMK, MYOZ2, NBEAL1, NEMF, NFILZ, NIPAL4, NLRP9,
ODAPH, OPALIN, OPTC, OR10H5, OR10K1, OR14A16, OR51I2, OR52A5, ORC6, OSTN, OTUD4, P2RY4, PAPOLB, PATE2, PATE4, PAX9, PCDHB15, PDIA2, PECAM1, PGBDF, PIWIL3, PKIA, PLA2G5, PLCH2, PLEKHG7,
PLK5, PNOC, POU5F2, PPP1R14D, PPP1R15A, PRDX3, PREX1, PROP1, PROX2, PRR35, PRSS21, PTPN20, RAP1GDS1, RAX, RBMX, RFX5, ROPN1B, RPUSD2, SCML4, SCYL2, SELL, SETD7, SFTA2, SGCA, SHC4,
SIAH3, SIGLEC15, SIX6, SLC10A6, SLC26A9, SLC30A10, SLC39A5, SLC45A2, SLC5A8, SLF2, SMARCA1, SPRN, SSTR1, STIMATE, SYCN, SYT7, SYTL4, TAMALIN, TET2, TLR8, TMCO2, TMEM45A, TMPRSS13, TMSB15A, TNFSF14,
TOX3, TRADD, TRAPPC3L, TRARG1, TRIM50, TSC22D3, TTBK2, TYRP1, UGT2A1, VPS41, VWA3B, VWA5A, WFDC1, WFDC10A, WNT8B, ZC3H11D, ZNF285, ZNF48, ZNF492, ZNF99

Silenced gene: XPO6
